Gene list: Down-regulated Genes In Cerebellum Of 6 Mon HD Q175 Mice Vs Q20 GSE73468
Species: Mus musculus
Database: Enrichr library HDSigDB Mouse 2021
Study: GSE73468
Set type: gene signatures collected for Huntington's disease research
Resource: https://www.hdinhd.org/

Genes (1189):
Ganc, Sorcs3, Slc24a2, Xk, Plekhd1, F2r, Ccer2, St8sia2, Gid4, Syt7, Fa2h, Saxo2, Pld2, Slc6a2, Cbln1, Cldn11, Tafa1, Acer2, Ttc39b, Glul, Chrnb2, Tmtc1, Aldh1a7, Fat2, Fosl2,
Cpt1b, Tomm34, Stat2, Myo1d, Abat, Tnfaip6, Mmachc, Fchsd1, Rnf157, Slc44a1, Paqr7, Daam2, Smarcd3, Prdm9, Sh3pxd2a, Srsf1, Adcy7, Cfap53, Ankrd34a, Srgap1, Ano4, Nr4a1, Rgs16, Mvp, Scn4b,
St3gal5, Spns2, Hlf, Septin2, Mbp, Endod1, Arhgef6, Igfbp5, Lats1, Rpn2, Pfkm, Mtx2, Mims2, Hmgb1, Shkbp1, Nsdhl, Reep6, Snrk, Clip4, Tmem130, Twsg1, Epha4, Dync1li2, mt-Nd4l, Tent5a,
Rpusd2, Ubfd1, Ctxn1, Apbb2, Cdk14, Plppr5, Tmem170b, Dusp5, Mrpl19, Arl5a, Numb, Zeb2, Cpne8, Iqck, Mrm1, Robo4, Dhcr24, Micall1, Elk4, Tmeff1, Gas7, Odc1, Arhgap26, Armh4, Fez1,
Pdp1, Tmem179, Tbl1xr1, Ankrd17, Slc16a10, Aldoc, Alkbh5, Slc6a6, Ube2r2, Arrb1, Slc5a5, Gamt, Dner, Galnt15, Acrbp, Oga, Rpph1, Btg1, Cd38, Cnpy1, Trim16, Gpx3, Mobp, Asah2, Slc6a17,
Zbtb18, Tbx6, Adgrf4, Abcc12, Rgl1, Tmem62, Tmcc3, Lrrc58, Fam131b, Thy1, Ythdc2, Grk3, Cdk19, Slc48a1, Rtn4, Fam117a, Gclm, Hpx, Tmem47, Ghitm, Nudt12, mt-Nd2, Dock5, Tubg1, Abcc8,
Id2, Fndc5, Nrbp2, Tox2, Phlda3, Magt1, Dusp12, Slc38a12, Kcnk13, Plekha7, Ttll7, Epn3, Apln, Ostf1, Tmed5, Sh3gl3, Myo1a, Grm4, Nr4a2, Cfl1, Rasal1, Pllp, Fgf11, Usp8, Baz2a,
Pigq, Serpind1, Shcbp1l, Myrf, Cep76, Lrrc74b, Tmpo, Tbp, Atp2a2, Ldlrap1, Acly, Cpne3, Tmem126b, Nexn, Trabd2b, Lamp2, Limd2, Ets1, Samd1, Tm6sf1, Kcnip4, Nrg1, Cplx2, Smo, Nxph1,
Camkk1, Acbd5, Crebrf, Nsg1, Ttyh1, Ypel2, Plekhf1, Cript, Slc6a9, Setdb1, Mkrn2os, Fcho2, Klf10, Myzap, Tmem41b, Carns1, Ppt1, mt-Atp8, Rimklb, Ahnak, Csrp1, Crhr1, Ktn1, Neb, Ndor1,
Mcm4, Syne4, Rims4, Nutf2, Appl2, Marveld2, Elavl1, Aldh5a1, Sh3pxd2b, Zbtb8os, Rgs4, Mcl1, Ighm, Selenoi, Wipf3, Slc27a2, Bcat1, Dffa, Rnf4, Adam8, Bcl11b, Dennd2d, Wwtr1, Htt, Fermt2,
Dusp1, Nxph4, Mir100hg, Snap25, Spaca6, Copg1, Arhgap20, Ndrg3, Tbc1d5, Nacc2, Pan2, Podxl, Spock3, Pacsin2, Prss35, Pdk2, Dmtf1, Zfp36l2, Prdx6, mt-Nd4, Inpp5j, Aifm3, Ovgp1, Rmi2, Acan,
Smim17, Pitpnc1, Ppp2r5d, Dhrs11, Reps1, Des, Jaml, Gla, Stx1b, Kcnh7, Adgre1, Megf11, Sp1, Slc4a8, Hbegf, Prokr2, Cd302, Tmem236, Slc4a4, Ttc8, Ak5, Sucla2, Cdc42se1, Grina, Cep95,
C4b, St3gal1, Asprv1, Smco3, Pygo1, Rbm4b, Gad1, Cgnl1, Pcp4, Pappa, Mlec, Mdga2, Slc16a1, Sel1l, Nlrc3, Cabp7, Lamp5, Ccp110, Vcl, Dnm1, Kif5b, Prelid3a, Mybpc3, Abhd4, Ttll5,
Adgrf5, Bmp2k, Slc41a1, Fnbp1, Mphosph9, Gls2, Sez6l2, Rfk, Cdk16, Kcnq2, Gja1, Dpysl2, Otud4, Vipr2, Foxj2, Ppp1r3c, Grid2, Ptp4a1, Btbd3, Ube4a, Hipk4, Rflnb, Synm, Sqle, Ankle2,
Pdia4, Septin5, Ephx2, Unc5d, Slc25a46, Stac, Hsp90b1, Ppp1r7, Atxn3, Shisa6, Rapgef5, Fitm2, Nrxn3, Chst11, Itpkb, Gmppa, Fyco1, Efnb3, Tafa2, Atp1a2, Tgfbr1, Map4, Rnf149, Efcab14, Fgf12,
Opcml, Tmbim1, Nkiras1, Sp4, Cbln2, Tlr3, Ccdc148, Eif5a2, Tpcn1, Tcf7, Bmp1, Adpgk, Prkcd, Stxbp6, Dnajc2, Frmpd3, Kctd9, Fam221b, Zfhx3, Mag, Gpld1, Tecr, Septin6, Adam19, Tufm,
Ube2d1, Fth1, Vwc2l, Muc6, Neurod1, Trim2, Dnah11, Susd2, Steap2, Elovl5, Lurap1, Efhd1, Arl5b, Ly6g6e, Tubb4a, Iqcc, Kcng4, Strip2, Sntg1, Rab11fip5, Cbx5, Krt26, Gnpda2, Lin7c, Erbin,
Chn2, Ccdc91, Tspan11, Etnppl, Spty2d1, Fgf1, Sort1, Kcnj10, Rab37, Cd81, Tppp, Vsnl1, Zkscan8, Epha1, Stt3a, Slc6a11, Gria3, Ikbke, Dnajc18, Slc25a42, Tpp1, Padi2, Atp1a3, Ermp1, Zbtb44,
Nme1, Larp1, Lrfn5, Desi1, Gab2, Cd300lf, Shisa7, Mbnl1, Insig1, Hnrnpa3, Tmem135, Manea, Fads6, Hmbox1, Dpp6, Pkd2l1, Fpr1, Slc17a6, Ccng2, Hlcs, Slc17a9, Eme2, Rorc, Ggnbp1, Cdr1,
Me1, Zfand4, E2f6, Pou3f2, Ttc12, Mkrn3, Rhoq, Tnfsf13, Esyt3, St8sia1, Ntrk2, Mmp17, Papss2, mt-Nd6, Tm6sf2, Slc16a11, Tshz2, Gdf11, Lgals6, Nab1, Star, Rufy2, Itgb8, Fgfr2, Ednrb,
Prmt8, Snap29, Smpx, Elapor1, Pla2g7, Ahcyl1, Tjp1, Scoc, Lrrfip1, Spidr, mt-Cytb, Prickle2, Upf2, Spire1, Rcan2, Zglp1, Als2cl, Elovl1, Ldb3, Tmem255a, Tagln2, Aspa, Aktip, Fign, Ctdspl2,
Msantd1, Rnf123, Rfx4, Crtc2, Cops2, Sparcl1, Olfm1, Pm20d1, Clstn2, Pdcd6ip, Gdf10, Lrrtm4, Nras, Pigg, Dph6, Chrm2, Gpr37, Cercam, Ccdc169, Ankrd53, Cep83, Arrdc3, Egfl8, Slc2a3, Gprc5c,
Ppp1r1b, Eno2, Fnip2, Gatm, Rny1, Prr18, Muc3a, Ermn, Clec16a, Niban3, Spx, Tmem151b, Nufip2, Faap20, Khnyn, Tec, Cnr1, Mapkapk3, Ppp1r17, Abcc9, Tmem141, Adamts9, Sypl2, Cfap36, Lcp1,
Hspa12a, Ccdc63, Cthrc1, Chrnb4, Pram1, Plvap, Efemp1, Epha2, Nefh, Kcnd2, Septin7, Creg1, Epha5, Nrk, Ptprm, Rmrp, Amer1, mt-Co3, Fli1, Atp1b2, Knstrn, Lenep, Unc13d, Plbd2, Zmat4,
Nfasc, Knop1, Tti2, Gramd1b, Serpinf1, Klk6, Usp28, Adam23, Dna2, Cd300lb, Atf7, Prxl2a, Peak1, Cckbr, Pnrc2, Nusap1, Rin1, Ret, Tmem91, Snx33, Gmps, Tnfrsf21, Col24a1, Dnhd1, Cacnb2,
Synpo, Socs4, Asap1, Nr1d1, Rala, Stap2, Kcnc2, Gsdme, Fundc1, Tnfsf12, Piwil2, Edil3, Cntn3, Psd2, Dscam, Pvalb, Asrgl1, Bmf, Kmt5a, Tekt5, Omg, Pnma2, Csl, Cmklr1, Efna3,
Rcbtb1, Rps12, Pla2g3, Pcna, Gli3, Ush1g, Plekho1, Ncs1, Nipal4, Cpd, Mal, Itih5, Igf1, Kcnc3, Naa15, Chrna4, Degs1l, Nebl, Bsg, Itgal, Slc25a37, Tmem63a, Shroom2, Gpr75, Trim39,
Cpeb4, Aldh6a1, Syt12, A3galt2, Fendrr, Dbndd2, Heg1, Nid1, Nrsn2, Clvs2, Adgre5, Tmc7, Nos1, C1qtnf1, Creb3l2, Gjc3, Msl1, Slc33a1, Has3, Ogdh, Nfe2l1, Sparc, Pnkd, St8sia4, Sorcs2,
Sh3gl2, Tmem252, Irf2bp2, Tmem263, Zfp36l1, Calb1, Slc38a1, Rasl11b, Atl2, Prune2, Nlgn3, Clcn1, Tram1, Clmn, Epb42, Pmp22, Fam131a, Slc35f1, Edem2, Sfswap, Slc12a2, Timp4, Etfrf1, Prr14l, Kcnip1,
Araf, Rhobtb3, Tcap, Ctsb, Chaserr, Kcnh3, Fbln2, Ppip5k1, Mef2a, Prom2, Uhmk1, Vstm5, Laptm4b, Iqsec3, Ube2q2, Cyth3, Hsd3b7, Ndst4, Lix1, mt-Nd5, Chrna3, Gripap1, Aqp4, Mbnl2, Dhx9,
Frmd5, Kbtbd3, Tob1, Tmem178b, Vps26b, Avil, Lamp1, Il6st, Hepacam, Ybx2, Tbl2, Porcn, Adcy1, Coro6, Tmem150c, Atp1b1, Phospho2, Wnk1, Eya2, Cpsf6, Lrrc55, Glra1, Ptges3, Agbl2, Reep4,
Sipa1l1, Naf1, Msmo1, Msh5, Jph4, Ywhah, Septin3, Adcy2, Kcna6, Npc1l1, Pecam1, Prrg1, Fam161b, Jade2, Clu, Mblac2, Mslnl, Taf7, Ift80, Lrp4, Adgrl4, St6gal1, Apold1, Ttyh2, Paqr6,
Epb41l1, Plekhg4, Slc46a1, Mgat5, Thsd7a, Ndrg1, Arsg, Srpx2, Igf2r, Gdpd3, Pogk, Pdlim2, Srgap2, Ints7, Stmn1, Nemp1, Lrrc17, Cdip1, Spcs2, Odf2, Hrh1, Hapln4, Nts, Extl1, Ccdc47,
Adgrl2, Colq, Camk2a, Mfap3l, Cpeb1, Rbms3, Tuba4a, Grik4, Stac2, Adamtsl4, Slc66a1, mt-Co1, Cfap74, Wnt2b, Col11a1, Erbb3, Oscp1, Srcin1, Camkk2, Srpk3, Arhgef37, Cldnd1, Ocel1, Fdft1, Fktn,
Fbln5, Slc25a25, Slain1, Ggact, Rnpc3, Relt, Sv2c, Pigm, Lpgat1, Gdpd2, Prkag2, Entpd7, Chpt1, Hspa9, Mpped1, Abhd14b, Mast4, Morn1, Plekhh1, mt-Nd1, Rasgrp3, Sdc1, Il33, Gabra5, Csde1,
Nat8l, Gprc5b, Arhgef39, Pcmtd2, Lrrc8c, Gfra2, Slc29a1, Perm1, Ube2v2, Tspan2, Bub1b, Spry3, Psmd10, Cacna1s, Srl, Nmral1, Mcam, Shisal1, Adamts4, Fxyd3, Ccdc190, Gnl3, Hdlbp, Akap7, Mrpl48,
Rasd2, Hspa4l, Gad2, Tldc2, Aco2, Camk4, Sema4a, Gpatch4, Ptpn22, Cfap157, Prkaca, Lhpp, Lcn2, Kcnc1, Thpo, Eomes, Ttc16, Trmt2a, Ssr1, Tmc4, Evx2, Tmem123, Plxna4, Slc14a1, mt-Atp6,
Pls1, Selenop, Tyro3, Ccdc85a, Neu2, Nrep, Tmod3, Ankrd55, Sbk3, Ythdf1, Scg2, Tomt, Slc72a1, Mttp, Slc38a2, Mmd2, Zdhhc6, Gucy1a1, Lyrm7, Slc39a12, Pde8a, Ccdc3, Amigo3, Fads1, Rskr,
Mapk12, Il20rb, Atxn1, Hsp90aa1, Myo1e, Fubp1, Mpzl3, Mamstr, Septin11, Ngef, Ric3, S1pr1, Elapor2, Grm7, Msl2, Pcp4l1, Galnt16, Sema7a, Ntsr2, Unkl, A2m, Rps6ka2, Cnih2, Prrx1, Nxt2,
Tmem229a, Cabp2, Abca6, Ankrd33b, Gsg1l, Nab2, Sik1, Cntf, Ppm1f, Sidt2, Pcyt2, Ccdc191, Smg7, Ptpn5, Map7d2, Zcwpw1, Col15a1, Cryab, Adat1, Csf1r, Plk5, Slc6a5, Soat1, Pde2a, Aqp5,
Srxn1, Acsl6, Atp1b3, Necab2, Lars2, Fpgt, Jhy, Zbed4, Dnai2, Vwa7, Abhd3, Cfl2, Fbxo40, Prpf38b, Vamp7, Ndrg2, Prrt2, Ift140, Agt, Ccdc127, Gfy, Asnsd1, Col20a1, Akap8, Nadk2,
Ttll4, Slc25a23, Cpne6, Ebf3, Igsf11, Tuba8, Ap3s2, Ganab, Phyhipl, Gp1ba, Rho, Capns1, Mfsd2b, Ecm1, Dnah10, Fastkd5, Fgd3, Tprkb, Hpn, Gins2, Camk1d, Mamdc2, Tex2, Cd300a, Pik3c2b,
Ppig, Abhd12, Ptprh, Cep72, Cdk7, Ccnt1, Tmem231, Gnal, Plekhb1, Pttg1ip, Phactr2, Mob1b, Copa, Slc39a2, Pfkfb3, Upf3b, Abr, Slc29a3, Vamp1, Fgfr1op2, Nudt8, Sorbs3, Zfp91, Pnpla3, Aqp6,
Itih3, Ywhaz, Foxp2, Cbln3, Acsf2, Ppp1r15a, Nefl, Gfod1, Rorb, Cystm1, Tspan18, Stum, Fbxo33, Acss2, Ina, Ak4, Pidd1, Slc1a2, Mcf2, Tgm7, Esrrg, Rhoa, Col27a1, Ttll3, St8sia5,
Idi1-ps1, Sirpa, Chn1, Rsph10b, Ubap1l, Cdc50a, Tenm4, Nell1, Plxdc1, Qdpr, Map3k20, Gabrg1, Abhd10, Mief1, Meis2, Nfat5, Mob3b, Hmox2, Gin1, Gstm2, Cnnm4, Gcnt1, Smyd1, Sfxn5, Rnf13,
Cdc42ep2, Plp1, Fmn1, Napa, Cnksr2, Senp2, Adamts10, Tmod4, Cbfb, Svep1, Hnrnpf, Ap1g2, Tmem127, Pdcd7, Lmo3, Sh2d4b, Pvr, Litaf, Plcb4, Rhog, Rbpj, P2rx5, Plcd4, Pex5l, Serpine2,
Kcna1, Pik3r3, Trim59, Reep2, Rasgrf2, Slc20a1, Cd44, Stk35, Klhl4, Hapln1, Ppp1cc, Ptgs2, Fbxl22, Hr, Zkscan3, Itgb7, Pcbp2, Tspyl2, Arhgap32, Glrb, Egfl7, Rbis, Plcb3, Rassf4, Stac3,
Sapcd1, Dmbx1, Mtfr1, Dzank1, Nefm, Irgq, Ufm1, Bnipl, Amigo1, Hs3st2, Npas4, Pdgfd, Gabpb2, Slc6a8
